CSNK1G2
Homo sapiens, Harmonizome dataset CM4AI KOLF21J CRISPRi Gene Perturbation Atlas

casein kinase 1, gamma 2.  (NCBI Entrez Gene Database, 1455)

Set type: gene perturbation
Association: gene-gene perturbation associations by differential expression of gene A following perturbation of gene B
Measurement: gene expression by RNA-seq

Increased expression (225):
MC5R OR4D1 LCN12 CACNG1 CNTN6 RBM24 PPP1R3G TEX12 MROH5 CLCNKA CIDEC PARP15 ADAD2 GYPE CD177 CCR9 CLEC19A MTTP AZU1 FBXO40 HMGCLL1 H2BC3 OPRK1 RHOJ STYXL2
GIPC3 OTUD6A TMOD4 LOXL4 SPATA31H1 GNA14 EPB42 SLC26A1 SERPINA11 IL5RA PDYN NOXO1 TXNDC8 PRSS41 TRIM15 UGT1A8 SLC35G5 TMEM100 FOXR1 GADD45GIP1 SLC10A5 SPAG8 SPAG6 TMEM132C NWD1
STEAP4 INTS3 REM1 TMEM121 LGI1 SUSD2 MFAP5 TAS2R1 BATF SLC22A13 SGCA LITAFD RHCG WDR64 ENKUR ASB9 LY6K IMPG1 ARL14EPL ART1 LRRN4CL MYH1 ST6GALNAC2 PTH1R SMIM35
TEX13D TEX46 SPATA46 CABCOCO1 CCDC163 ANKRD40CL POLR1F PLG ACE2 PABPC1L2B FGFBP1 KLF17 TAS2R31 USH1G PDILT GPR6 TSSK4 RIT1 PDE6H NAPSA ERAS ACOT1 PCDHA8 S100B FOXI2
GJD4 AMY2B MYH13 TPTE TLR6 OVOL3 GOLGA7B FGD2 CH25H CYSLTR2 TMEM61 ADAM7 HAVCR1 CYP4F22 SPATA4 TCP11X1 TRIM50 CCDC27 AQP8 SV2B SHOX2 HAMP MRLN RAD21L1 C18orf63
LCNL1 RAD51AP2 RBBP8NL EFCAB3 DRD5 IFNL4 NUPR1 CFAP126 RIPK3 GPR149 KLHDC1 PCDHAC2 HPGDS GBX2 ETV3L GOLGA8T CLEC1A CYP2D6 COX7B2 SERPINA5 CHI3L2 P2RX2 ASTL EPOR CDH17
CD28 SH2D1A GALNTL5 BTBD17 PSORS1C1 LST1 CYP2C19 RERGL COL22A1 CD86 G6PC2 PPP1R12B TRAF3IP3 FOXB2 RP1 LANCL3 OR6B1 CD22 PRSS22 MAEL CABP5 CALML6 PMP2 TBC1D28 A3GALT2
FBXO39 LOXHD1 GDPD3 TENT4B HMCN1 TBCCD1 FUT8 ADAM22 CHMP5 HESX1 ISM2 LRRC72 FAM120C SLA2 ETFA QRFPR CPQ CDH24 CNOT6L POLR2A PFKFB1 S1PR3 B3GALT6 HEATR3 TRAF3
CCNI VAPA CPNE7 SHC3 BRK1 P2RY14 SMCO2 TSNAX ODR4 ABHD14A DNA2 RHOD TMUB1 NUAK1 ELF2 HEATR5A GPATCH4 EMC9 ARL14EP ARHGAP25 CADM4 GNPTG WEE1 UBE2F TRIP6

Decreased expression (107):
- FAS (Fas cell surface death receptor)
- WFDC1 (WAP four-disulfide core domain 1)
- SCT (secretin)
- KBTBD12 (kelch repeat and BTB domain containing 12)
- SPDYE1 (speedy/RINGO cell cycle regulator family member E1)
- SGPP2 (sphingosine-1-phosphate phosphatase 2)
- PSD4 (pleckstrin and Sec7 domain containing 4)
- ANKRD65 (ankyrin repeat domain 65)
- RNASEL (ribonuclease L)
- KCTD11 (potassium channel tetramerization domain containing 11)
- ACBD3 (acyl-CoA binding domain containing 3)
- HHLA1 (HHLA1 neighbor of OC90)
- GLUD2 (glutamate dehydrogenase 2)
- KCNMA1 (potassium calcium-activated channel subfamily M alpha 1)
- LAMP3 (lysosome associated membrane protein 3)
- LAMP5 (lysosome associated membrane protein 5)
- GAA (alpha glucosidase)
- DNAJB13 (DnaJ heat shock protein family (Hsp40) member B13)
- ZKSCAN5 (zinc finger with KRAB and SCAN domains 5)
- VWC2L (von Willebrand factor C domain containing 2 like)
- ARHGAP24 (Rho GTPase activating protein 24)
- CCDC152 (coiled-coil domain containing 152)
- ITIH6 (inter-alpha-trypsin inhibitor heavy chain family member 6)
- IL17REL (interleukin 17 receptor E like)
- TRIM73 (tripartite motif containing 73)
- NPAP1 (nuclear pore associated protein 1)
- C20orf144 (chromosome 20 open reading frame 144)
- GCSAM (germinal center associated signaling and motility)
- HROB (homologous recombination factor with OB-fold)
- GRIN3B (glutamate ionotropic receptor NMDA type subunit 3B)
- EFCC1 (EF-hand and coiled-coil domain containing 1)
- TSGA10IP (testis specific 10 interacting protein)
- CRLF2 (cytokine receptor like factor 2)
- CSTL1 (cystatin like 1)
- BIK (BCL2 interacting killer)
- SLC6A13 (solute carrier family 6 member 13)
- ABTB1 (ankyrin repeat and BTB domain containing 1)
- GLYATL1B (glycine-N-acyltransferase like 1B)
- FAM240C (family with sequence similarity 240 member C)
- C11orf96 (chromosome 11 open reading frame 96)
- TMEM120A (transmembrane protein 120A)
- COL6A6 (collagen type VI alpha 6 chain)
- PCDHA13 (protocadherin alpha 13)
- RBM5 (RNA binding motif protein 5)
- ITM2B (integral membrane protein 2B)
- NACAD (NAC alpha domain containing)
- FZD8 (frizzled class receptor 8)
- ACCS (1-aminocyclopropane-1-carboxylate synthase homolog (inactive))
- ADGRG2 (adhesion G protein-coupled receptor G2)
- OGT (O-linked N-acetylglucosamine (GlcNAc) transferase)
- ST13 (ST13 Hsp70 interacting protein)
- MN1 (MN1 proto-oncogene, transcriptional regulator)
- RAD50 (RAD50 double strand break repair protein)
- SLC20A1 (solute carrier family 20 member 1)
- ISCA1 (iron-sulfur cluster assembly 1)
- MRM1 (mitochondrial rRNA methyltransferase 1)
- ANKHD1 (ankyrin repeat and KH domain containing 1)
- FBN2 (fibrillin 2)
- BICRA (BRD4 interacting chromatin remodeling complex associated protein)
- EEF1A1 (eukaryotic translation elongation factor 1 alpha 1)
- SSR4 (signal sequence receptor subunit 4)
- HLA-A (major histocompatibility complex, class I, A)
- ALAD (aminolevulinate dehydratase)
- NODAL (nodal growth differentiation factor)
- LMO7 (LIM domain 7)
- HMOX2 (heme oxygenase 2)
- USB1 (U6 snRNA biogenesis phosphodiesterase 1)
- LYSMD4 (LysM domain containing 4)
- PET100 (PET100 cytochrome c oxidase chaperone)
- CREBZF (CREB/ATF bZIP transcription factor)
- OSBPL6 (oxysterol binding protein like 6)
- HOGA1 (4-hydroxy-2-oxoglutarate aldolase 1)
- GRIN2D (glutamate ionotropic receptor NMDA type subunit 2D)
- LAMTOR1 (late endosomal/lysosomal adaptor, MAPK and MTOR activator 1)
- DUT (deoxyuridine triphosphatase)
- GNAI2 (G protein subunit alpha i2)
- LPP (LIM domain containing preferred translocation partner in lipoma)
- STAT3 (signal transducer and activator of transcription 3)
- STAT5A (signal transducer and activator of transcription 5A)
- PCLAF (PCNA clamp associated factor)
- HSD11B1L (hydroxysteroid 11-beta dehydrogenase 1 like)
- VWC2 (von Willebrand factor C domain containing 2)
- KCNJ11 (potassium inwardly rectifying channel subfamily J member 11)
- CDCA5 (cell division cycle associated 5)
- TSR3 (TSR3 ribosome maturation factor)
- ALKBH1 (alkB homolog 1, histone H2A dioxygenase)
- DEGS2 (delta 4-desaturase, sphingolipid 2)
- DENND4B (DENN domain containing 4B)
- MCTP1 (multiple C2 and transmembrane domain containing 1)
- ARID3A (AT-rich interaction domain 3A)
- LAMC2 (laminin subunit gamma 2)
- KISS1R (KISS1 receptor)
- IQCC (IQ motif containing C)
- ADGRA3 (adhesion G protein-coupled receptor A3)
- SLC4A4 (solute carrier family 4 member 4)
- KLK8 (kallikrein related peptidase 8)
- ZNF45 (zinc finger protein 45)
- CCDC157 (coiled-coil domain containing 157)
- FMO5 (flavin containing dimethylaniline monoxygenase 5)
- TBPL1 (TATA-box binding protein like 1)
- CISD3 (CDGSH iron sulfur domain 3)
- PNPT1 (polyribonucleotide nucleotidyltransferase 1)
- SETD1B (SET domain containing 1B, histone lysine methyltransferase)
- LPCAT2 (lysophosphatidylcholine acyltransferase 2)
- SZRD1 (SUZ RNA binding domain containing 1)
- MYO9B (myosin IXB)
- MRAP (melanocortin 2 receptor accessory protein)
